Organism: Homo sapiens
Source: Enrichr library LINCS L1000 Chem Pert
Set type: genes differentially expressed after treatment with a drug or compound
Resource: https://clue.io/

Up-regulated or higher (162):
FN1, APPBP2, SOD2, SLC30A10, ZNF512B, POLD4, ANK1, UBQLN2, GNAQ, SIKE1, CTDP1, RITA1, IGHM, C11orf71, AMPH, LRPAP1, C5, POLG2, ATP5MJ, FOSL2, AIRIM, AAK1, EPS15, CLEC16A, ACAP1,
COPS7A, TBC1D1, GADD45A, SPPL2B, CNGB3, CCL25, SRC, PLXNA1, WNT7A, DCTN5, NOTCH1, MNAT1, ERC2, FSCN1, CCDC25, CALM3, CILP, PRCP, RFX1, AMZ2, GTF2E2, ISOC1, PLSCR2, IL16, RGS5,
CAPN10, IGSF9B, UBE2C, ATG13, C21orf91, ZWILCH, NPBWR2, HSPH1, CUL9, DSG2, TG, HOMER2, PRPH, ABHD2, NPEPL1, BSPRY, DNAH3, RARB, DNAI2, IQCH, HNF4G, ARL4C, HSP90B1, WSB2, AVEN,
CCDC59, ATP5F1D, RFPL2, GNRHR, CASP1, AKAP8L, NR2F6, COPZ2, RPL18, SLC22A1, CORIN, SOX11, NPTX1, ADH5, SLC3A2, AP1S1, MPIG6B, PTK2B, PNLIPRP2, SPINK2, GRIK1, TADA3, APOE, HEMK1, RREB1,
DNAH9, AKAP9, ZNF443, KLHL21, PPP1R14B, POLE2, BRCA2, CD93, ITGB3, ADRA1A, MELK, CAT, DCLK1, SSTR3, NQO2, NPHP4, HOXB8, PTMA, DICER1, ATP6V0A1, STIMATE, EDA2R, BMAL1, ANGEL2, BBX,
TMEM97, PODXL, CDK17, BTD, FAM168A, ZXDC, PLXDC1, ZNF586, NPTN, GPR107, ZXDB, ZFAND5, HDGFL3, SLC38A7, AP2S1, PHGDH, FNBP1, PKLR, LAP3, ATP5MG, AURKA, FOXC2, TRIM13, MAP3K7CL, GDI2,
GART, RPA1, FABP5, REEP4, CCND1, ST3GAL6, NREP, ABR, ATP2B2, ENTREP3, CNTN1, RNF167

Down-regulated or lower (91):
- ABCG1 (ATP binding cassette subfamily G member 1)
- ACSBG1 (acyl-CoA synthetase bubblegum family member 1)
- AFM (afamin)
- AMACR (alpha-methylacyl-CoA racemase)
- ARID5B (AT-rich interaction domain 5B)
- ARTN (artemin)
- ASAP3 (ArfGAP with SH3 domain, ankyrin repeat and PH domain 3)
- ASB1 (ankyrin repeat and SOCS box containing 1)
- ATP2B1 (ATPase plasma membrane Ca2+ transporting 1)
- BAHCC1 (BAH domain and coiled-coil containing 1)
- BBIP1 (BBSome interacting protein 1)
- BCAR3 (BCAR3 adaptor protein, NSP family member)
- BHLHE40 (basic helix-loop-helix family member e40)
- BMP7 (bone morphogenetic protein 7)
- BRINP3 (BMP/retinoic acid inducible neural specific 3)
- C2 (complement C2)
- C2CD2 (C2 calcium dependent domain containing 2)
- CALM1 (calmodulin 1)
- CARMIL1 (capping protein regulator and myosin 1 linker 1)
- CCDC33 (coiled-coil domain containing 33)
- CCDC40 (coiled-coil domain 40 molecular ruler complex subunit)
- CD47 (CD47 molecule)
- CDC16 (cell division cycle 16)
- CDK5RAP3 (CDK5 regulatory subunit associated protein 3)
- CDKL5 (cyclin dependent kinase like 5)
- CENPM (centromere protein M)
- CEP164 (centrosomal protein 164)
- CHRNG (cholinergic receptor nicotinic gamma subunit)
- CLDN7 (claudin 7)
- CNIH1 (cornichon family member 1)
- CNPY2 (canopy FGF signaling regulator 2)
- COL5A1 (collagen type V alpha 1 chain)
- CPNE6 (copine 6)
- CSPG4 (chondroitin sulfate proteoglycan 4)
- DAXX (death domain associated protein)
- DBN1 (drebrin 1)
- DCAF6 (DDB1 and CUL4 associated factor 6)
- DDX3X (DEAD-box helicase 3 X-linked)
- DEGS1 (delta 4-desaturase, sphingolipid 1)
- EGFR (epidermal growth factor receptor)
- EHBP1 (EH domain binding protein 1)
- EPB41L2 (erythrocyte membrane protein band 4.1 like 2)
- ERAP1 (endoplasmic reticulum aminopeptidase 1)
- ERG (ETS transcription factor ERG)
- ESRRG (estrogen related receptor gamma)
- FBXO38 (F-box protein 38)
- GUCA2B (guanylate cyclase activator 2B)
- H2BC21 (H2B clustered histone 21)
- HDGFL3 (HDGF like 3)
- HGF (hepatocyte growth factor)
- HROB (homologous recombination factor with OB-fold)
- IL6ST (interleukin 6 cytokine family signal transducer)
- ILK (integrin linked kinase)
- JMJD6 (jumonji domain containing 6, arginine demethylase and lysine hydroxylase)
- KDELR2 (KDEL endoplasmic reticulum protein retention receptor 2)
- KIF14 (kinesin family member 14)
- KRT31 (keratin 31)
- LSR (lipolysis stimulated lipoprotein receptor)
- MAPKAPK2 (MAPK activated protein kinase 2)
- NCK2 (NCK adaptor protein 2)
- PCMT1 (protein-L-isoaspartate (D-aspartate) O-methyltransferase)
- POLR1HASP (POLR1H antisense, pseudogene)
- PPP1R17 (protein phosphatase 1 regulatory subunit 17)
- PSME2 (proteasome activator subunit 2)
- RLBP1 (retinaldehyde binding protein 1)
- RNPS1 (RNA binding protein with serine rich domain 1)
- RPN1 (ribophorin I)
- RUVBL1 (RuvB like AAA ATPase 1)
- RXYLT1 (ribitol xylosyltransferase 1)
- SCRN1 (secernin 1)
- SEC63 (SEC63 protein translocation regulator)
- SH3BP5 (SH3 domain binding protein 5)
- STAT5B (signal transducer and activator of transcription 5B)
- TACC2 (transforming acidic coiled-coil containing protein 2)
- TNFRSF4 (TNF receptor superfamily member 4)
- TRMO (tRNA methyltransferase O)
- TXNL4B (thioredoxin like 4B)
- ZNF821 (zinc finger protein 821)
- ZNF83 (zinc finger protein 83)
- ZNF839 (zinc finger protein 839)
- ZNF84 (zinc finger protein 84)
- ZNF862 (zinc finger protein 862)
- ZNF93 (zinc finger protein 93)
- ZNHIT1 (zinc finger HIT-type containing 1)
- ZP2 (zona pellucida glycoprotein 2)
- ZPBP (zona pellucida binding protein)
- ZRSR2 (zinc finger CCCH-type, RNA binding motif and serine/arginine rich 2)
- ZSCAN12 (zinc finger and SCAN domain containing 12)
- ZSCAN16 (zinc finger and SCAN domain containing 16)
- ZYX (zyxin)
- ZZEF1 (zinc finger ZZ-type and EF-hand domain containing 1)

Set: CPC006 PC3 6H-manumycin a-9.08
